# DLG3

Organism: Homo sapiens
Source: CM4AI KOLF21J CRISPRi Gene Perturbation Atlas, Harmonizome

Up-regulated genes (243):
ABCC11 ACOT2 ADAP2 AGR2 AK6 AKAP14 ALKAL1 AMPD1 ANXA9 AOC1 APBB1IP APOD APOL6 ARHGAP20 ARHGDIG ASB12 ATP6V1E1 BANF2 BCL2L10 BNC1 BPGM BRICD5 BTK C22orf23 C9orf43
C9orf57 CA1 CABP7 CACNG2 CACNG7 CATSPERH CCDC38 CCL5 CCNA1 CCR7 CD177 CDC42 CDK10 CDK14 CEBPE CELA3B CELF6 CER1 CERKL CLCN1 CLEC20A CLEC4D COL8A2 COPZ2 COX7A1
CPA2 CPED1 CREB3L1 CREB3L3 CRYBA1 CSMD3 CTSO CYP2A13 CYP4A22 DIO2 DLL4 DND1 DRC1 EBLN1 EDARADD EFCAB3 EGR2 EIF4E1B EMILIN1 ETV7 FABP12 FAM161B FAM163B FAM209A FAM221B
FAM229A FAM78A FAM9B FGF8 FLACC1 FOXN4 FRS3 GABRB1 GCM1 GLDC GLIS1 GLYCTK GOLGA6B GON4L GPAT3 GPR18 GRIN1 GSTT2 GUCY1A1 H2BC15 H3C14 HILPDA HJV HMBOX1 HMGCLL1
IFITM5 IHO1 IL1R1 IRF8 ITPKA KCNC2 KCNMB1 KIAA2012 KLF5 KLHDC1 KLK15 KRT77 KRTAP5-11 LANCL3 LEKR1 LHB LIMS4 LMO2 LPCAT1 LRRC32 LRRC74A LRRIQ3 MAGEA3 MAGEA4 MAGED4
MARCHF10 MECOM MED18 MED20 MESP1 MINAR2 MLKL MMP13 MOS MSMP MT1E MYMX NBEAL1 NCR3LG1 NLRP14 NOTO NPIPB2 NR5A1 NRAP NT5C2 NUDT4B NUPR1 NYX OGDH OR14A2
OR52N2 OVGP1 OXCT2 PADI4 PAGE2B PCDHA13 PCDHGA11 PCED1A PDE6A PFKFB1 PHGR1 PLA2G4D PLEK2 PPP1R3G PRDM7 PROKR1 PRR29 PTGDS PTGER1 PTP4A1 PTPRB PTPRC RAB3IL1 RAD51AP2 RAG1
RBM27 RELN RGSL1 RLN1 RNF222 SAMD11 SAMD12 SCN3B SDHAF1 SDK2 SELENOI SFI1 SHC4 SIAH3 SIM1 SIRPG SLC22A13 SLC22A24 SLC30A8 SLC32A1 SLC36A2 SLC46A2 SLC5A4 SLC60A1 SLC75A1
SLC7A4 SLTM SMIM17 SOAT2 SPATA18 SPATA25 SPATA3 SPI1 SSC5D STKLD1 SULT1A2 SUV39H2 SYCP1 TAF9B TEF TEX2 TMC3 TMEM102 TMEM179 TMEM235 TMEM45B TMPRSS4 TNN TNS4 TPH1
TRIM3 TTLL9 TXNDC8 TYR UBQLN2 UBQLN4 UFSP1 VSIG10L2 VWC2L WNT16 XK ZBTB1 ZC3H11A ZKSCAN8 ZNF25 ZNF747 ZNF804B ZNF853
